Snai1 (DataSet_11_129)
Mus musculus, KnockTF

Method: differential expression after knockdown or knockout of a transcription factor or cofactor; direction is not given

Most changed genes, in the source's order (500):
Lum Postn Col3a1 Hoxc8 Pf4 Nfe2 Hba-x Col5a2 Upk3b Gypa Bnc1 S100g Lgals2 Tff3 Alas2 Hbb-y Tubb1 Smoc2 Tac2 Islr Klf1 Col6a3 Apom Steap1 Apoc2
Hbb-bh1 Col1a1 Rbp4 Plek Nepn Grem2 Tdo2 Hemgn Hoxc10 Plac1 Rgn Pcolce Tph1 Cldn5 B3gnt9 Hebp1 Slc4a1 Myl2 Rgs18 Tshz1 Tgfbi Hoxa1 Dkk2 Olfm4 Fgb
Six1 Ifit2 Col1a2 Ly6h Twist2 Coch Adamts2 Cyp26a1 Rhag Serpina1b Pmp22 F13a1 Foxc1 Itga2b Acp5 Man1a Olfml1 Fmo1 Tek Pla2g4a Folr1 Plagl1 Tmem98 Ctla2a Colec10
Pcdh8 Afp Cxcr4 Cubn Snca Gypc Actc1 Csrp3 Irx5 Ak5 Hesx1 Hoxb6 Alx3 Fgf5 Lyl1 Lypd6b Cldn23 Dio3os Hlx Trh Spta1 Lhx1 Enpep Hspa12b Actg2
Otx2 Fermt3 Bpifa1 Gsc Mab21l2 Dcn Vgll2 Rgs10 Megf10 Nqo1 Cysltr1 Cadps2 Tnnt1 Cadm4 Itgb3 Tal2 Mybpc3 Fgf8 Ampd3 Espn Crispld2 Cdh11 Smarca1 Tmem184a Upk1b
Cer1 Myrf Tmem108 Efnb1 Tal1 Arhgdib Ccdc80 Tspan32 Rbms3 Cacna2d3 Frzb Stox1 Cdkn2b Colec11 Emp3 Cldn4 Alox5ap Morc4 Svep1 Lypd6 Adamts1 Cdhr1 Mbnl3 Prss35 Col6a1
Wnt2 Ttr Klf14 Mylk3 Rspo1 Steap2 Chga Eomes Rsad2 Ecscr Plg Pitx1 Cdkn2a Bmper Dab1 Pdgfc Spns2 Col8a2 Copz2 Tie1 Abcc2 Samd14 1700110I01Rik Stard8 Gata1
Ppic Cyp2s1 Foxc2 Mllt3 Adam12 Zfp503 Amph Ifi35 Ctla2b Tmod1 Sparcl1 Gfi1b Dusp6 Ccl3 Gpr15lg Tmem45a Irs4 Col2a1 Cntln Spred3 Trim10 Slc9a7 Slit3 Dkk1 Bicc1
Sp5 Cxcl12 T Eras Dlk1 Fkbp10 Alx1 Smim1 Apoa2 Mttp Nodal Ermap Ptgr3 Serpina1c Filip1l Zic3 Dapk2 Sall1 Eya2 Pltp Pax9 Akr1b8 Tacstd2 Rab15 Blvrb
Pcp4 Ascl2 Slc6a4 Slc7a9 F2rl3 Timd2 Hpgd Gip Fzd5 Dll3 Tyrobp Loxl1 Pilrb1 Apob Epas1 Hand1 Isl1 Pfkfb4 S1pr3 Sema3a Cimap3 Ptgds Gpx8 Pax1 Parva
Tnni1 Macc1 Fcer1g Sfrp1 Slco5a1 Lyve1 Gp9 Tg Foxf1 Sprr1a Kcna5 Krt5 Hsd11b2 Emilin2 Timp1 Nkx3-1 Kel Lamb2 Mapk13 Aqp8 Ccl9 Dram1 Gp5 Calml4 Cadps
Shisa2 Tm6sf1 Npl Anxa9 Calcr Abcc4 Fzd8 Ovol2 Slc29a1 Hmx2 Snai2 Plvap Cd248 Pcsk1n Nnat Col5a1 Tfec Zfp9 Fah Prl3b1 Rcn3 Tspan4 Olfml2b Tinagl1 Lhx8
Tagln Fbxo2 St6gal2 Samsn1 Dkk3 Bmp7 Slc7a7 Rgma Was Procr Kcnk1 Hsf2 Creb3l1 Gli2 Fcgrt Il17rd Bnc2 Kcns3 Gp1bb Serpinf1 Myl1 Hhex Pdgfrb Bmp6 Tubb4a
Lipa Ttc9 Kdelr3 Myh14 Sstr2 Hoxc4 Lypd2 Rgs16 Akr1c19 Tulp1 Pacsin1 Sfrp5 Il2rg Rnf208 Zic2 Nptx2 Slco4c1 Pik3r3 Rab38 Nkx2-3 Gfpt2 Scube3 Lpl Aqp1 Col4a5
Pdgfra Eya4 Serpina10 Myzap Igsf11 Lad1 Ca14 Spry1 Gdnf Srd5a2 Galnt18 Stra6 Gpr155 Dgkk Slc18a2 Padi3 Elf3 Gng3 Atp1b1 Snai1 Sobp Pepf Asb2 Mfap4 Nhsl2
Junb Lrrc4 Bhlhe22 Vnn1 Spp1 Klhl36 Ier2 Relt Gckr Dnmt3b Eppk1 Smoc1 Hey1 Tmem119 Lsamp Gata3 Flrt2 Rgs8 Cbln1 Cygb Sox17 Hoxd8 Itpr3 Ndrg2 Sult5a1
Elavl2 Cited4 G0s2 Alcam Phactr2 Ffar4 Rbm43 Cela1 Sgk1 Frem1 Ppp1r3g Zcchc18 Runx1t1 Acoxl Igf1 Tgfb1i1 Reln Pkib Egr3 Sox21 Batf Gjb2 Ifi27l2b Pdgfa Cdx2
Nkx2-5 Slc39a2 Sox6 Hoxb5 Cldn8 Plaur Tmem238 Tpd52l1 Tox3 Foxl2os Fam114a1 Rab27b Rarb Smarca2 Acsm3 Vwce Msrb3 Fam163a Cyb561 E2f4 Slain1 Lgals1 Hoxb4 Sfn Lrpap1
Tspan15 Prkar2b Gng12 Abca4 Nap1l2 Klf4 Pdlim3 Csf1r Myh6 Gpx3 Angpt1 Ifit1 Sec14l4 Gli1 Lix1l Zfp599 Slc43a3 Dpp4 Mdfic Cd34 Kcnc2 Angptl6 Smim48 Gc Chst7
Cldn2 Sec24d Cryab Lrp4 Cmtm7 Jag1 Rab6b Map7d2 Id4 Evx1 Ms4a10 Nexn Nrp2 Esrp1 Rerg Fcgr3 Pecam1 Tbx4 Prkch Lgals3 Tnc Rasa3 Serinc2 Oaf Hmgcll1
